# Pemigatinib_SNU-1

Organism: Homo sapiens
Source: Harmonizome dataset Tahoe Therapeutics Tahoe 100M Perturbation Atlas
Set type: drug perturbation
Association: gene-drug perturbation associations by differential expression of gene following drug perturbation
Measurement: gene expression by RNA-seq

Pemigatinib perturbation in SNU-1 cell line (Tahoe Therapeutics)

Increased expression (100):
HDAC9, PDE4D, SPATS2L, EZR, NFAT5, DYRK1A, PKM, PCNX1, TCF12, EGFR, RFX3, GSE1, TMEM65, VPS13B, ECPAS, ZCCHC7, CAMTA1, AHI1, PDGFC, NCEH1, TTC17, BRWD1, DOCK1, MLLT10, DSCAM,
ATP9B, GPHN, IFI16, BCLAF1, POTEF, RBM26, IRS1, BRD2, SPTAN1, KDM4C, SMG1, MED13L, CORO1C, USP47, GLI2, ZC3H11A, CITED2, ANXA1, ZNF638, PAFAH1B1, FOXP1, MYO5A, TCF7L2, NBAS, DOCK7,
SBF2, ZNF438, XRN2, UBA6, ZNF608, ARHGEF11, ZNFX1, FAR1, CUL5, MAP2K5, BCAS3, PPP3CA, SPPL3, UTY, GMDS, SHC1, KLC1, FBXL17, MEMO1, CDC42BPB, RC3H1, PARD3B, FLNB, OXCT1, SH3PXD2A,
PTPRG, FNIP1, ADAM10, ADAR, FAM168B, ARHGEF12, BPTF, ATM, TRRAP, TRIP12, SSBP2, AUH, HECTD1, FAT1, PHLDA1, EPC1, RALGAPA1, NR6A1, RFC3, SPRY2, SFPQ, NDEL1, ARIH1, MLIP, SENP6

Decreased expression (100):
PTMA GAPDH TPT1 RPS8 HSP90B1 RPS6 BMP10 ACTG1 HSPA5 DLG1 SCD TMSB4X RPL26 RPLP1 RPL19 RPL12 PABPC1 RPL7A RPL34 ARL4C RPL35A RPL13A TNFRSF11B RBMS3 RPLP2
INPP4B KPNB1 HSPB1 ENO1 RPL9 SLC38A2 EBNA1BP2 MTHFD1L CALM2 HSPH1 RPS12 NPM1 HSP90AB1 TM4SF1 RPS27A EPS8 RPS19 CACNB4 RPL23 CUX1 EEF2 NAP1L1 RPS23 RPLP0 RPS3
TPM4 RPL5 RPL31 RPS25 RPS13 RPL35 SLC1A3 RPL37A GNAS RPL7 RPS24 RPL37 RPL8 B3GALT1 WSB1 TMSB10 NPAS2 ARL6IP1 RPL36 RACK1 RPS10 RPL10A RPL36A ARID4B RSL1D1
RPL4 ITGB1 HNRNPU AGAP1 HEG1 RPS16 S100A9 NUCKS1 RPL30 MINDY2 S100A10 RPS11 RPS14 RPS29 RPS2 TAF1D PTTG1IP VIM RPS21 ZKSCAN1 FN1 HSP90AA1 CCND1 FTL RPS20
